Gene list: LJP006 SKBR3 3H-BI-2536-10
Species: Homo sapiens
Database: Enrichr library LINCS L1000 Chem Pert
Set type: genes differentially expressed after treatment with a drug or compound
Resource: https://clue.io/

Up-regulated or higher (132):
ADM AKR1C3 ALDOC ANXA4 ATF3 BAG3 BCHE BNIP3L BRD2 BTG1 BTG2 CASP3 CAV1 CCNL1 CDH1 CDKN1A CDKN1C CEMIP2 CITED2 CKB CKS2 CTSH CTSK DDIT4 DMBT1
DNAJA1 DNAJB1 DUSP1 DUSP14 DUSP2 DUSP5 EEF1A2 EGR1 EGR3 ENO2 ETV1 EXOSC4 EZR FABP1 FOS FOSB FOXO3 GADD45A GADD45B GATA2 GDF15 GEM H2AC6 H2BC21 H2BC4
H2BC5 H2BC8 HAL HERPUD1 HLA-B HLA-E HMGCS1 HP HPGD HSPA1A HSPA2 HSPA6 IDI1 IER2 IER3 IER5 IFI6 IFITM1 IFRD1 INSIG1 ISG15 JUN JUNB JUND KDM3A
KLF10 KLF2 KLF4 KLF6 LDLR LOC100505650 MAFF MAL MCL1 MEIS1 MMP11 MTSS1 NCAM1 NEAT1 NEU1 NFIL3 NFKBIA NR4A1 NR4A2 NR4A3 NT5E OAT PER1 PHLDA1 PHLDA2
PMAIP1 PPP1R15A PRAME PRUNE2 RAMP1 RGS1 RGS2 RHOB RSRP1 SAT1 SCD SCNN1A SERPINA3 SERPINB1 SERPINF1 SGK1 SH3BGRL SIK1 SLC26A2 SOCS1 SPON2 SRSF7 TIPARP TNFAIP3 TRIB1
TSPYL2 TST TUBA1A TUBB2A UGCG ZFP36 ZFP36L1

Down-regulated or lower (60):
ABCE1 ADO ALCAM BHLHE41 CCDC86 CCL2 CCNF CHD7 CLDN8 COMP CSGALNACT1 CXCL12 DHRS2 EFEMP1 EFS ERG FLNB FXYD5 GABRP GALNT7 GBP2 GEMIN4 HOXC6 IFRD2 ITGBL1
KEAP1 KRT14 KRT15 KRT17 KRT7 LIMCH1 LRIG1 MNDA NDUFC1 NFIB NIBAN1 NTRK2 PARP2 PEX11A PIK3C2B PIP PLCL2 PRKCH PTGES QKI RRS1 RTN1 SORBS2 SORL1 SUV39H1
TACSTD2 TARP TEX10 TM4SF1 TNS1 TRIB3 VTCN1 XBP1 YBX3 ZNF22
